CPC013 VCAP 6H-np-009169-10.0
Homo sapiens, Enrichr library LINCS L1000 Chem Pert

Set type: genes differentially expressed after treatment with a drug or compound
Resource: https://clue.io/

Up-regulated or higher (91):
- CAPRIN1 (cell cycle associated protein 1)
- CCR3 (C-C motif chemokine receptor 3)
- CHMP6 (charged multivesicular body protein 6)
- DYNC1LI1 (dynein cytoplasmic 1 light intermediate chain 1)
- CDHR1 (cadherin related family member 1)
- LYRM1 (LYR motif containing 1)
- PTPN21 (protein tyrosine phosphatase non-receptor type 21)
- HSP90B1 (heat shock protein 90 beta family member 1)
- HSPH1 (heat shock protein family H (Hsp110) member 1)
- REG1CP (regenerating family member 1 gamma, pseudogene)
- RITA1 (RBPJ interacting and tubulin associated 1)
- ITGA10 (integrin subunit alpha 10)
- DISC1 (DISC1 scaffold protein)
- SYNGR3 (synaptogyrin 3)
- KLHL21 (kelch like family member 21)
- GAP43 (growth associated protein 43)
- AKAP8L (A-kinase anchoring protein 8 like)
- ARHGAP28 (Rho GTPase activating protein 28)
- NUP93 (nucleoporin 93)
- CFH (complement factor H)
- AKAP9 (A-kinase anchoring protein 9)
- IGHM (immunoglobulin heavy constant mu)
- NUDT21 (nudix hydrolase 21)
- CIB2 (calcium and integrin binding family member 2)
- BSPRY (B-box and SPRY domain containing)
- CNTN1 (contactin 1)
- CIAO3 (cytosolic iron-sulfur assembly component 3)
- EML3 (EMAP like 3)
- CENPC (centromere protein C)
- ANKRA2 (ankyrin repeat family A member 2)
- CA12 (carbonic anhydrase 12)
- APEH (acylaminoacyl-peptide hydrolase)
- RFPL2 (ret finger protein like 2)
- PTK2B (protein tyrosine kinase 2 beta)
- ANK1 (ankyrin 1)
- APPBP2 (amyloid beta precursor protein binding protein 2)
- MELK (maternal embryonic leucine zipper kinase)
- DDX18 (DEAD-box helicase 18)
- COL11A2 (collagen type XI alpha 2 chain)
- ALDH18A1 (aldehyde dehydrogenase 18 family member A1)
- CDKN2A (cyclin dependent kinase inhibitor 2A)
- PKP3 (plakophilin 3)
- BFSP2 (beaded filament structural protein 2)
- RGS5 (regulator of G protein signaling 5)
- HDC (histidine decarboxylase)
- GP2 (glycoprotein 2)
- C11orf71 (chromosome 11 open reading frame 71)
- CACNA1D (calcium voltage-gated channel subunit alpha1 D)
- APOE (apolipoprotein E)
- KCNK1 (potassium two pore domain channel subfamily K member 1)
- DSG2 (desmoglein 2)
- DPM2 (dolichyl-phosphate mannosyltransferase subunit 2, regulatory)
- CYLD (CYLD lysine 63 deubiquitinase)
- ALDOB (aldolase, fructose-bisphosphate B)
- EDEM3 (ER degradation enhancing alpha-mannosidase like protein 3)
- NREP (neuronal regeneration related protein)
- DICER1 (dicer 1, ribonuclease III)
- PKLR (pyruvate kinase L/R)
- DTL (denticleless E3 ubiquitin protein ligase adapter)
- HEG1 (heart development protein with EGF like domains 1)
- RFX1 (regulatory factor X1)
- PRCP (prolylcarboxypeptidase)
- CACNA1B (calcium voltage-gated channel subunit alpha1 B)
- PLP1 (proteolipid protein 1)
- FOXC2 (forkhead box C2)
- ZNF586 (zinc finger protein 586)
- ITFG1 (integrin alpha FG-GAP repeat containing 1)
- EDA2R (ectodysplasin A2 receptor)
- PRX (periaxin)
- CBX3 (chromobox 3)
- ADCYAP1 (adenylate cyclase activating polypeptide 1)
- SMC1A (structural maintenance of chromosomes 1A)
- ERLIN1 (ER lipid raft associated 1)
- CEP97 (centrosomal protein 97)
- SOX11 (SRY-box transcription factor 11)
- AMT (aminomethyltransferase)
- PHGDH (phosphoglycerate dehydrogenase)
- CLEC16A (C-type lectin domain containing 16A)
- ERGIC3 (ERGIC and golgi 3)
- TMEM258 (transmembrane protein 258)
- POLD4 (DNA polymerase delta 4, accessory subunit)
- CACFD1 (calcium channel flower domain containing 1)
- HADHA (hydroxyacyl-CoA dehydrogenase trifunctional multienzyme complex subunit alpha)
- OR10H2 (olfactory receptor family 10 subfamily H member 2)
- NOTCH1 (notch receptor 1)
- DMD (dystrophin)
- BTN3A3 (butyrophilin subfamily 3 member A3)
- CCNA2 (cyclin A2)
- DERA (deoxyribose-phosphate aldolase)
- DCTD (dCMP deaminase)
- AMZ2 (archaelysin family metallopeptidase 2)

Down-regulated or lower (74):
GPER1, ABCE1, ELK4, ATG12, KLK13, ZNF451, COPB2, AK2, CDKN2D, MAPKAPK2, TP53BP1, AKT1, AKR1C1, IREB2, PLS1, H4C4, MTCL1, CD4, STAT3, CD84, CLEC2B, CENPS, BTBD7, EPS8L2, HAND2,
CTSE, DFFA, IFT122, ASB4, ALDOA, MTERF3, CCDC30, IQGAP1, KPNB1, FERMT2, PPIL2, RECK, CLN3, PMS2P5, APOBEC3A, PIGB, SMNDC1, DENR, ATP5PD, GATA3, PIGF, APOBEC3B, NPR1, CLSPN, DDX3X,
SKIC2, ALDH9A1, AIF1, DSP, NNT, AKAP13, JADE2, FBP2, NRTN, ARPC2, TCEA2, GMDS, CACNG2, SPAG7, FBXO11, PLCB3, CLEC1B, KCNK15, ATP6V1E1, NUS1P3, ADM, EIF1AX, GRIN1, CCDC144A
